Organism: Homo sapiens
Source: Harmonizome dataset LINCS L1000 CMAP Signatures of Differentially Expressed Genes for Small Molecules
Set type: small molecule perturbation
Association: gene-small molecule associations by differential expression of gene following small molecule perturbation
Measurement: gene expression by L1000 assay

Increased expression (123):
1060P11.3, ABCC3, ADAM28, ADI1, AGR2, ALDH1A1, ALDH5A1, AMOTL2, ASS1, ATP9A, BASP1, BAZ2B, BBS1, BCL6, BEX1, BHLHE41, BLNK, BRD8, CALCOCO1, CCN1, CCN2, CCNG2, CD55, CDKN1B, CEACAM6,
CEMIP, CFI, CHMP1B, CLDN4, CPVL, DEPTOR, DOCK9, DUSP4, EFNA1, ERBB2, ERBB3, FA2H, FEZ2, FN1, FOXO4, FUCA1, GAA, GABARAPL1, GADD45B, GAS1, GASK1B, GBP2, GOLGA8A, GRAMD2B, GRB7,
GSDMB, GSTM2, H2AC6, H2BC5, HBP1, HSD17B11, HSPG2, IFI27, IGBP1, IRS1, IRS2, ITGB5, KRT18, KRT19, KRT7, KRT8, LAMB2, LGALS4, LGALS8, LXN, MET, MXRA5, NEK9, NET1, NOP53,
OGT, P4HTM, PAN2, PBX1, PBXIP1, PCMTD2, PDK2, PDK4, PDLIM5, PEX11A, PGAP3, PIK3C2B, PRSS23, PTGS2, RARRES1, RBKS, RGS5, RTN2, SAT1, SATB1, SELENOP, SERPINE1, SGK1, SLC1A1, SLC2A10,
SNHG32, SPATA20, ST6GALNAC2, STON1, TACSTD2, TFF1, TFPI, TGIF1, THBS1, TIPARP, TM4SF1, TNFRSF21, TNNT1, TRIB1, TSPAN1, TSPAN31, TST, TXNIP, USP6NL, YPEL5, ZDHHC11, ZNF83, ZSCAN18

Decreased expression (65):
- AURKB (aurora kinase B)
- MCM10 (minichromosome maintenance 10 replication initiation factor)
- TPM4 (tropomyosin 4)
- TUBG1 (tubulin gamma 1)
- COL6A2 (collagen type VI alpha 2 chain)
- DDIT4 (DNA damage inducible transcript 4)
- SFN (stratifin)
- FABP7 (fatty acid binding protein 7)
- MYBL2 (MYB proto-oncogene like 2)
- KLHL7 (kelch like family member 7)
- BNIP3 (BCL2 interacting protein 3)
- BHLHE40 (basic helix-loop-helix family member e40)
- CDC45 (cell division cycle 45)
- FASN (fatty acid synthase)
- MT1M (metallothionein 1M)
- NXT1 (nuclear transport factor 2 like export factor 1)
- PCOLCE2 (procollagen C-endopeptidase enhancer 2)
- BTG3 (BTG anti-proliferation factor 3)
- MCM4 (minichromosome maintenance complex component 4)
- CCNA2 (cyclin A2)
- CA2 (carbonic anhydrase 2)
- DTL (denticleless E3 ubiquitin protein ligase adapter)
- CD44 (CD44 molecule (IN blood group))
- CDC25A (cell division cycle 25A)
- GINS1 (GINS complex subunit 1)
- EMP3 (epithelial membrane protein 3 (MAM blood group))
- DBF4 (DBF4-CDC7 kinase regulatory subunit)
- IGLJ3 (immunoglobulin lambda joining 3)
- MLLT11 (MLLT11 transcription factor 7 cofactor)
- POPDC3 (popeye domain cAMP effector 3)
- PIK3R1 (phosphoinositide-3-kinase regulatory subunit 1)
- POLE2 (DNA polymerase epsilon 2, accessory subunit)
- CCNE2 (cyclin E2)
- GINS2 (GINS complex subunit 2)
- MAPKAPK3 (MAPK activated protein kinase 3)
- ID1 (inhibitor of DNA binding 1)
- ENO1 (enolase 1)
- ADM (adrenomedullin)
- QDPR (quinoid dihydropteridine reductase)
- CDC6 (cell division cycle 6)
- JCHAIN (joining chain of multimeric IgA and IgM)
- YWHAH (tyrosine 3-monooxygenase/tryptophan 5-monooxygenase activation protein eta)
- INSIG1 (insulin induced gene 1)
- S100A7 (S100 calcium binding protein A7)
- THAP11 (THAP domain containing 11)
- CYCS (cytochrome c, somatic)
- TFRC (transferrin receptor)
- LTF (lactotransferrin)
- TNC (tenascin C)
- KRT5 (keratin 5)
- P4HA2 (prolyl 4-hydroxylase subunit alpha 2)
- PI3 (peptidase inhibitor 3)
- PFKP (phosphofructokinase, platelet)
- RANBP1 (RAN binding protein 1)
- GUCY1A1 (guanylate cyclase 1 soluble subunit alpha 1)
- IGFBP3 (insulin like growth factor binding protein 3)
- CENPU (centromere protein U)
- MYBL1 (MYB proto-oncogene like 1)
- ATAD2 (ATPase family AAA domain containing 2)
- IGKC (immunoglobulin kappa constant)
- IGKV4-1 (immunoglobulin kappa variable 4-1)
- SPC25 (SPC25 component of NDC80 kinetochore complex)
- TUBB4B (tubulin beta 4B class IVb)
- TUBB2A (tubulin beta 2A class IIa)
- LMNB1 (lamin B1)

Set: BRD-K63068307_ZSTK-474_PC3_24_h_3.33_um
